# AA-17-RC87_1uM

Organism: Homo sapiens
Source: Harmonizome dataset NIBR DRUG-seq U2OS MoA Box Gene Expression Profiles
Set type: drug perturbation
Association: gene-drug perturbation associations by differential expression of gene following drug perturbation
Measurement: gene expression by RNA-seq

Dose=1uM, n-[2-(n,n-Dimethylamino)methyl-6-tetralinyl]-(4'-methoxybiphenyl-4-yl)carboxamide, MCHR1 antagonist targeting MCHR1 (Novartis, 9844702)

Increased expression (39):
- RPS18 (ribosomal protein S18)
- RPL37 (ribosomal protein L37)
- MYL2 (myosin light chain 2)
- MRPL52 (mitochondrial ribosomal protein L52)
- ELOB (elongin B)
- RPL18A (ribosomal protein L18a)
- RPS16 (ribosomal protein S16)
- BLVRB (biliverdin reductase B)
- GSTP1 (glutathione S-transferase pi 1)
- RPS28 (ribosomal protein S28)
- APRT (adenine phosphoribosyltransferase)
- NME1-NME2 (NME1-NME2 readthrough)
- ECI1 (enoyl-CoA delta isomerase 1)
- PSMB3 (proteasome 20S subunit beta 3)
- LGALS1 (galectin 1)
- NDUFS7 (NADH:ubiquinone oxidoreductase core subunit S7)
- RPS19 (ribosomal protein S19)
- RPL18 (ribosomal protein L18)
- RPS15 (ribosomal protein S15)
- AIMP2 (aminoacyl tRNA synthetase complex interacting multifunctional protein 2)
- PPIC (peptidylprolyl isomerase C)
- RPL35 (ribosomal protein L35)
- UXT (ubiquitously expressed prefoldin like chaperone)
- RPP21 (ribonuclease P subunit p21)
- RNF181 (ring finger protein 181)
- CDC20 (cell division cycle 20)
- ZNF90 (zinc finger protein 90)
- LSM7 (LSM7 homolog, U6 small nuclear RNA and mRNA degradation associated)
- TIMP1 (TIMP metallopeptidase inhibitor 1)
- NDUFB4 (NADH:ubiquinone oxidoreductase subunit B4)
- ECH1 (enoyl-CoA hydratase 1)
- NDUFS8 (NADH:ubiquinone oxidoreductase core subunit S8)
- RPL8 (ribosomal protein L8)
- TCHH (trichohyalin)
- RNF138 (ring finger protein 138)
- MRPL13 (mitochondrial ribosomal protein L13)
- DCXR (dicarbonyl and L-xylulose reductase)
- MRPL34 (mitochondrial ribosomal protein L34)
- SLC38A9 (solute carrier family 38 member 9)

Decreased expression (4):
TIA1, PRDX1, ACTL6A, ACTG1

Link: https://pubchem.ncbi.nlm.nih.gov/compound/9844702
